Organism: Homo sapiens
Source: Enrichr library LINCS L1000 Chem Pert Consensus Sigs
Set type: genes differentially expressed after treatment with a drug or compound
Resource: https://maayanlab.cloud/sigcom-lincs/#/Download

Up-regulated or higher (249):
AAMDC ACKR1 ACTG2 ADGRL2 ADH5 AKR1B10 AKR1C3 ALDH2 ALDH3A1 ALOX5 AMDHD2 ANK2 APOA1 APOBEC3G APOH ARMC1 ARNT2 ASS1 ATP6V1D BCAM BCAT1 BUB1 C4BPB CALB1 CALML3
CASP1 CASP10 CASP3 CCDC69 CCL19 CCL20 CCN5 CD320 CD40 CDC20 CDC42BPB CDKN3 CEMIP CFD CFH CFI CHEK1 CKB CLCA4 CLEC10A CLIC5 CLNS1A COMP COXFA4L2 CPA3
CPE CRNN CRYBG1 CSRP2 CSTA CTSZ CXCL11 CXCL14 DCK DCPH1 DES DHCR24 DHRS2 DHRS9 DLGAP5 DMAC2L DMBT1 DUOX2 E2F2 E2F5 EIF1AY EPN2 ERH EVI2A EXOC5
EXOSC4 FABP4 FABP5 FABP6 FASTKD3 FGFBP1 FGFR1 FKBP3 FLG FUT8 GAB2 GCA GDE1 GPNMB GSDMD HACD2 HERC6 HMG20B HMGN3 HOXB7 HP HPS5 IARS2 ICE1 IDE
IDH3A IFI44 IFIT1 IFT57 IGFBP2 IGFBP5 IKZF1 IL13RA1 IL18 IL1R1 IL1R2 IL7R IMPA1 JAG1 JCHAIN KAT2B KIAA0753 KLK11 KLK8 KPNA4 KRT13 KRT18 LAMP3 LGALS3BP LOXL1
LPAR6 LPCAT4 LRRC17 LTBP1 LYZ MAGEA1 MAGEA12 MAGEA3 MAGEA6 MCM3 MCM3AP MDFIC MDK MECOM MED6 MFAP4 MGAT2 MMD MMP2 MS4A1 MUC5B MYCBP MYRF NDC1 NDRG1
NECTIN3 NFKBIB NGRN NMU NOVA1 NPR1 NPRL2 NSG1 NTS OLFM4 PAFAH1B1 PAK1 PAK1IP1 PBK PCK1 PCOLCE2 PCP4 PCSK5 PEG10 PI3 PIR PKP4 PLA1A PLA2G2A PLAC8
PNMA1 POLR2I PPARG PRR15L PRR4 PSMB3 PSMD11 PSMG1 PTGS2 PTPRG RAB2A RAPGEF3 RASGRP1 RBP4 RECQL REG1A REG3A REV1 RHCG RHOB RHOBTB1 RRS1 RTP4 SAMD9 SCNN1A
SELENOP SERPINE2 SLC27A3 SLC6A3 SLIRP SLURP1 SNX10 SOCS1 SPINK5 SPON1 SPRR1A SPRR2B SRSF1 SST SSX1 STC1 STK17A STXBP6 SUCLA2 SULF1 SVIL TANK TAX1BP1 TBL1XR1 TCF21
TF TFF1 TFF3 TGDS TGFBI TGM1 TM4SF1 TMEM176B TNFAIP8 TNNT1 TPSAB1 TPSB2 TRIB3 TRIM22 TUBB2A TXNDC9 UVRAG VPS72 WFDC2 WT1 ZDHHC11 ZDHHC13 ZNF248 ZNF410

Down-regulated or lower (245):
ABCG1 ACO2 ADAM8 AHNAK AKR1B1 ALOX5AP ANXA6 AQP4 ARHGEF10 ARHGEF2 ARL6IP5 ARMCX3 ASPN ATF4 BAD BAG3 BCAS2 BEX3 BRD2 BTG1 C5AR1 CAPN2 CAPN6 CCDC92 CCND2
CD14 CD163 CD82 CDO1 CHI3L2 CHRDL1 CHST15 CLDN1 CLIC1 CLU CNPY3 COBL COL10A1 COLEC12 CPB1 CRELD2 CRISPLD2 CTSA CUTA CYB5R2 CYBA CYBRD1 CYP1A2 CYP26A1 CYP27A1
CYP27B1 DBN1 DCX DDIT3 DDX17 DDX21 DLK1 DNAJA3 DPP6 EDEM1 EDNRA EEF1B2 EFNA1 EHD3 EIF2S3 EIF3D EIF3L EIF4B ELF5 ENTPD3 EPB41L3 EPCAM ERP29 FBP1 FN1
FOXO3 FTH1 FXYD6 GABRP GAS1 GATA3 GGA1 GLA GLG1 GNAS GNG4 GPX7 GRIA2 GULP1 HERPUD1 HEXB HNRNPA1 HNRNPL HOMER2 HOXA5 HSD17B2 HSPA1A IGSF3 IL6R IQGAP2
IRF6 IRS2 ITGA6 ITM2A JUNB KCND3 KCNS1 KCNS3 KIAA0513 KIF13B KLF6 KLF7 KLF9 KLHL21 LAMC2 LAMP5 LDHB LETMD1 LHFPL2 LIMCH1 LITAF LONP2 LPL LTBP3 MAF
MAFB MAFF MAN2A1 MAPKAPK5 MAST2 MBOAT7 MBP MCOLN1 MINDY1 MLF1 MMP9 MRPS16 MT1M MYH9 MYO7A NDRG2 NEFM NFAT5 NFATC3 NINJ1 NME3 NOTCH2NLA NPY NRIP1 NUDT11
NUTF2 OAT OGN P4HTM PACSIN2 PAK3 PAMR1 PBX3 PDE4B PDE8B PDIA3 PEG3 PIK3IP1 PIP PLCD1 PLD3 PLK2 PLPP3 PLTP PLXNA1 PPBP PPP1R15A PRG2 PRKCZ PROM1
PSD3 PSG4 PTCH1 PTN PTP4A1 RAB25 RBKS REEP1 RGS1 RPS6KA1 RRP12 RXRA SARAF SAT1 SCD5 SCGB1D2 SCGB2A1 SCGB2A2 SCPEP1 SDC4 SEMA5A SERPINA3 SERPINB9 SFRP1 SGK1
SH3YL1 SIDT2 SIGLEC15 SIK1 SLC1A1 SLC22A4 SLC25A37 SLC25A6 SLC26A2 SLC2A3 SLC39A14 SLC3A2 SMARCA2 SMC1A SOD2 SORBS2 SOX9 SPATS2L TCF25 TCF7 TCF7L2 TCIM THY1 TMBIM6 TMSB15A
TNFRSF10B TNFRSF12A TREM1 TSC22D2 TSPAN7 UBL3 UFC1 VCAN VEGFA VIM VNN1 VSIG4 WEE1 XRCC6 ZBTB38 ZBTB43 ZNF185 ZNF331 ZNF83 ZNF91

Gene set: RHC-80267
